Organism: Homo sapiens
Source: Harmonizome dataset LINCS L1000 CMAP Signatures of Differentially Expressed Genes for Small Molecules
Set type: small molecule perturbation
Association: gene-small molecule associations by differential expression of gene following small molecule perturbation
Measurement: gene expression by L1000 assay

Increased expression (25):
- 1060P11.3
- BTG3 (BTG anti-proliferation factor 3)
- CD9 (CD9 molecule)
- CHMP4A (charged multivesicular body protein 4A)
- EGFR (epidermal growth factor receptor)
- GABRP (gamma-aminobutyric acid type A receptor subunit pi)
- GATA3 (GATA binding protein 3)
- GLS (glutaminase)
- GPM6B (glycoprotein M6B)
- HES1 (hes family bHLH transcription factor 1)
- HMG20B (high mobility group 20B)
- JCHAIN (joining chain of multimeric IgA and IgM)
- KRT17 (keratin 17)
- MAFF (MAF bZIP transcription factor F)
- MLPH (melanophilin)
- NEO1 (neogenin 1)
- PEA15 (proliferation and apoptosis adaptor protein 15)
- PIK3CA (phosphatidylinositol-4,5-bisphosphate 3-kinase catalytic subunit alpha)
- PLCB1 (phospholipase C beta 1)
- PTN (pleiotrophin)
- SCGB1D2 (secretoglobin family 1D member 2)
- STS (steroid sulfatase)
- TCEAL9 (transcription elongation factor A like 9)
- TSPAN12 (tetraspanin 12)
- VTCN1 (V-set domain containing T cell activation inhibitor 1)

Decreased expression (35):
- ASPN (asporin)
- CCND2 (cyclin D2)
- CCR2 (C-C motif chemokine receptor 2)
- CEACAM6 (CEA cell adhesion molecule 6)
- CLIC3 (CLIC family member 3)
- CXCL12 (C-X-C motif chemokine ligand 12)
- DMD (dystrophin)
- EIF2S3 (eukaryotic translation initiation factor 2 subunit gamma)
- EIF5A (eukaryotic translation initiation factor 5A)
- ELL2 (elongation factor for RNA polymerase II 2)
- EPHA3 (EPH receptor A3)
- GAS1 (growth arrest specific 1)
- GNAS (GNAS complex locus)
- HOXC6 (homeobox C6)
- IFI6 (interferon alpha inducible protein 6)
- IFIT1 (interferon induced protein with tetratricopeptide repeats 1)
- KCTD12 (potassium channel tetramerization domain containing 12)
- KLF4 (KLF transcription factor 4)
- MARCKS (myristoylated alanine rich protein kinase C substrate)
- ME1 (malic enzyme 1)
- PEG3 (paternally expressed 3)
- PLA2G2A (phospholipase A2 group IIA)
- PLBD1 (phospholipase B domain containing 1)
- PSPH (phosphoserine phosphatase)
- RPL31 (ribosomal protein L31)
- SELENOP (selenoprotein P)
- SLC27A2 (solute carrier family 27 member 2)
- SMA4
- SOX11 (SRY-box transcription factor 11)
- SPRR2B (small proline rich protein 2B)
- SRSF6 (serine and arginine rich splicing factor 6)
- STOM (stomatin)
- TGFBR2 (transforming growth factor beta receptor 2)
- THBS2 (thrombospondin 2)
- ZNF586 (zinc finger protein 586)

Set: BRD-K10177585_-666_HEPG2_6.0_h_10.0_um
